Organism: Homo sapiens
Source: CM4AI KOLF21J CRISPRi Gene Perturbation Atlas, Harmonizome

Up-regulated genes (322):
ABCA4, ABCC11, ABCG4, ABI3, ACOT12, ACOX2, ACP7, ADAM19, ADAMTSL4, ADGB, ADGRG1, ADGRG3, ADRA1B, ANKFN1, ANKRD65, APOBEC3H, AQP4, ARF1, ARL6IP5, ARL9, ARMH2, ASCL3, ASIC4, ATP13A4, ATP1A4,
ATP6V0A1, ATP8B1, B2M, B3GNT8, BCOR, BIN2, BTBD19, C10orf105, C10orf90, C19orf38, C20orf204, C2orf78, C3orf49, CA3, CA6, CABP4, CACNB2, CALHM5, CALML6, CAMK2B, CAPN10, CATSPERE, CBX6, CCDC18, CCDC68,
CCND1, CCR10, CD209, CD53, CDK14, CELF3, CERKL, CFAP53, CHRM4, CIDEC, CIMIP2B, CKAP2L, CLCNKA, CLDN16, CLEC18B, CMTM2, CNTF, CNTFR, COPZ2, COQ8A, CTTNBP2, CXCL2, CXorf58, CYP1A1, DDTL,
DDX4, DEFB109B, DISP1, DLK2, DMRT1, DMRTC1, DNAH1, DNAH10, DRD3, DRICH1, EFCAB7, EFEMP2, EGR2, ENPP1, ERVFRD-1, ESCO2, FAM171A1, FAM222B, FBN1, FGF13, FGF16, FGF6, FGFBP1, FOSB, FRMD5,
FUNDC1, FZD5, GABRB2, GABRR1, GAS7, GATA4, GCSAM, GGT6, GIPC3, GLT6D1, GOLGA6B, GOLGA6C, GPR156, GPR26, GTF2F2, GUCY1A1, H3C14, HCCS, HES2, HIGD1C, HLA-DOA, HSD17B13, HSF4, HTR1B, HTR3E,
ICAM4, IGIP, IGSF9, INSYN1, IQCJ, IQSEC2, IRAG2, ISLR2, ISX, JARID2, KCNA3, KCNH3, KCNRG, KCNS1, KIF1B, KIF20B, KIF4B, KLF1, KLHL4, KLK15, LAPTM4B, LDLRAP1, LGALS4, LGALS9, LGR6,
LHX1, LIN28B, LIPH, LRIT3, LRRC61, LRRC74B, LTBP3, LY6G6D, LY6K, LYNX1, MAB21L1, MADCAM1, MAGED4B, MAJIN, MAL2, MAP1B, MARCHF9, MBD1, MEIG1, MGAT4B, MINAR1, MISP, MLC1, MMP20, MMP28,
MNX1, MOGAT3, MSH3, MUSK, MYCL, MYLK2, MYO7A, MYOCOS, MYSM1, NCCRP1, NCR3LG1, NFE2, NOBOX, NOTCH2NLB, NR4A3, NT5E, NUDT9, OC90, OPRK1, OR14A2, OR2A1, OR56A1, OR56A4, OTUD6A, OXCT2,
PABPC1L2B, PAPLN, PARP10, PCDH12, PCDHAC1, PCDHGA11, PCDHGA2, PHLDB2, PHYHIP, PIGU, PIWIL3, PLA2G4C, PLCZ1, PLEKHH3, PODN, POF1B, POLK, POMGNT1, POMZP3, PPP1R3G, PRCC, PRDM6, PRDM7, PRH2, PROX2,
PRSS21, PTGR3, RAB6D, RAPSN, RBPMS, RFC3, RGPD1, RGS11, RGS20, RIBC1, RNF126, RNF180, ROM1, RPA4, RPEL1, RRAS2, RS1, S100A11, SBSN, SCGN, SCIN, SCML4, SCNN1B, SCUBE1, SEMG1,
SERPINA12, SERPINA6, SERPINC1, SHISA7, SIM2, SLA, SLC22A16, SLC25A33, SLC28A3, SLC37A2, SLC5A7, SLC5A9, SLX1B, SNCA, SPATA31G1, SPDYE4, SPHK1, SPINT4, STK32C, STOX2, STXBP1, SULT6B1, SVOP, SYCP1, SYCP2,
TAF4, TAS2R50, TECTA, TENM3, TEX12, TEX264, THEMIS, THPO, TM9SF2, TMEM121, TMEM132D, TMEM215, TMEM221, TMEM67, TNFSF10, TP53BP2, TPPP2, TRIM8, TRPA1, TRPV5, TSPAN1, TSPAN8, TSSK6, TTC1, TTC16,
UBE2U, UGT1A8, UPK1A, USP26, UTS2, VMA21, VPREB3, WAS, WDR36, WNK2, XKR3, YY2, ZC3H11B, ZIC4, ZMYND12, ZMYND8, ZNF106, ZNF132, ZNF285, ZNF471, ZNF573, ZNF814

Silenced gene: SLC35E3
